LJP005 A549 24H-dasatinib-3.33
Homo sapiens, Enrichr library LINCS L1000 Chem Pert

Set type: genes differentially expressed after treatment with a drug or compound
Resource: https://clue.io/

Up-regulated or higher (70):
UGDH, SLC12A2, CD40, TOX3, MLPH, CRYAB, CYBA, TFF1, RAP1GAP, ABCC4, COLEC12, LGR4, PDZD8, RELN, CAST, GPX3, ZBTB20, GMDS, SORL1, TENT5A, PTGS2, ADIRF, COBL, TESC, BEX3,
ZMYND8, SERINC5, PRUNE2, ERBB3, AGR2, EMP2, IRS2, TFF3, FHL1, OAT, GPX2, AKR1C3, ROBO1, NRIP1, KYNU, AKR1C2, PRKCA, TACC2, CLGN, AKR1C1, DNAJC12, EPHX1, SPDEF, CEACAM6, CDKN1C,
CES1, PLEK, LXN, CYP1B1, TPD52L1, ALDH3A1, MATN2, MID1, APOD, TGFBR3, F5, SORD, BTG2, NQO1, GOLM1, AMACR, ALDH2, PROS1, DEFB1, PCP4

Down-regulated or lower (56):
- ACTA2 (actin alpha 2, smooth muscle)
- ARHGDIB (Rho GDP dissociation inhibitor beta)
- ASNS (asparagine synthetase (glutamine-hydrolyzing))
- BGN (biglycan)
- CCL2 (C-C motif chemokine ligand 2)
- CCN1 (cellular communication network factor 1)
- CCN2 (cellular communication network factor 2)
- CDH3 (cadherin 3)
- CKLF (chemokine like factor)
- CLEC2B (C-type lectin domain family 2 member B)
- COL1A1 (collagen type I alpha 1 chain)
- COL1A2 (collagen type I alpha 2 chain)
- COL3A1 (collagen type III alpha 1 chain)
- COL5A1 (collagen type V alpha 1 chain)
- COL5A2 (collagen type V alpha 2 chain)
- CRIM1 (cysteine rich transmembrane BMP regulator 1)
- CSRP2 (cysteine and glycine rich protein 2)
- DENND2D (DENN domain containing 2D)
- DIO2 (iodothyronine deiodinase 2)
- DPYSL3 (dihydropyrimidinase like 3)
- EFEMP1 (EGF-like fibulin extracellular matrix protein 1)
- ENC1 (ectodermal-neural cortex 1)
- FOSL1 (FOS like 1, AP-1 transcription factor subunit)
- FOXG1 (forkhead box G1)
- GABRP (gamma-aminobutyric acid type A receptor subunit pi)
- GATA3 (GATA binding protein 3)
- GOLT1B (golgi transport 1B)
- HOPX (HOP homeobox)
- IGFBP5 (insulin like growth factor binding protein 5)
- IGFBP7 (insulin like growth factor binding protein 7)
- INHBA (inhibin subunit beta A)
- ITGB1BP1 (integrin subunit beta 1 binding protein 1)
- KRT19 (keratin 19)
- LRRC17 (leucine rich repeat containing 17)
- MAPK13 (mitogen-activated protein kinase 13)
- MMP11 (matrix metallopeptidase 11)
- PLS3 (plastin 3)
- PODXL (podocalyxin like)
- RAMP1 (receptor activity modifying protein 1)
- RBP1 (retinol binding protein 1)
- RGCC (regulator of cell cycle)
- RGS4 (regulator of G protein signaling 4)
- RGS5 (regulator of G protein signaling 5)
- S100A7 (S100 calcium binding protein A7)
- S100A8 (S100 calcium binding protein A8)
- S100A9 (S100 calcium binding protein A9)
- SATB1 (SATB homeobox 1)
- SDC2 (syndecan 2)
- SERPINE1 (serpin family E member 1)
- TAGLN (transgelin)
- TCF4 (transcription factor 4)
- TMSB15A (thymosin beta 15A)
- TPM1 (tropomyosin 1)
- TSPAN4 (tetraspanin 4)
- VGLL1 (vestigial like family member 1)
- VTCN1 (V-set domain containing T cell activation inhibitor 1)
